Organism: Homo sapiens
Source: Enrichr library LINCS L1000 Chem Pert
Set type: genes differentially expressed after treatment with a drug or compound
Resource: https://clue.io/

Up-regulated or higher (70):
- FBXO24 (F-box protein 24)
- CLCN4 (Cl-/H+ antiporter 4)
- ELP4 (elongator acetyltransferase complex subunit 4)
- AGER (advanced glycosylation end-product specific receptor)
- CNOT7 (CCR4-NOT transcription complex subunit 7)
- FRS2 (fibroblast growth factor receptor substrate 2)
- PRL (prolactin)
- CAMK2B (calcium/calmodulin dependent protein kinase II beta)
- KCNJ1 (potassium inwardly rectifying channel subfamily J member 1)
- LOC100170939
- ARID1A (AT-rich interaction domain 1A)
- KCND3 (potassium voltage-gated channel subfamily D member 3)
- HBB (hemoglobin subunit beta)
- ALG8 (ALG8 alpha-1,3-glucosyltransferase)
- PMAIP1 (phorbol-12-myristate-13-acetate-induced protein 1)
- HUS1 (HUS1 checkpoint clamp component)
- AHCYL2 (adenosylhomocysteinase like 2)
- RALGDS (ral guanine nucleotide dissociation stimulator)
- RPAP1 (RNA polymerase II associated protein 1)
- NABP2 (nucleic acid binding protein 2)
- TG (thyroglobulin)
- ZNF787 (zinc finger protein 787)
- GAPDH (glyceraldehyde-3-phosphate dehydrogenase)
- C2orf72 (chromosome 2 open reading frame 72)
- ODR4 (odr-4 GPCR localization factor homolog)
- CA4 (carbonic anhydrase 4)
- HTR5A (5-hydroxytryptamine receptor 5A)
- PMM2 (phosphomannomutase 2)
- NOC2L (NOC2 like nucleolar associated transcriptional repressor)
- BBIP1 (BBSome interacting protein 1)
- EPS8L2 (EPS8 signaling adaptor L2)
- HAX1 (HCLS1 associated protein X-1)
- INKA2 (inka box actin regulator 2)
- PODNL1 (podocan like 1)
- ARHGAP19 (Rho GTPase activating protein 19)
- YWHAH-AS1 (YWHAH antisense RNA 1)
- TEDC2 (tubulin epsilon and delta complex 2)
- COCH (cochlin)
- C2orf68 (chromosome 2 open reading frame 68)
- ANAPC5 (anaphase promoting complex subunit 5)
- CD164 (CD164 molecule)
- IGHM (immunoglobulin heavy constant mu)
- METTL4 (methyltransferase 4, N6-adenosine)
- CRY2 (cryptochrome circadian regulator 2)
- MYO1F (myosin IF)
- MAPKAPK2 (MAPK activated protein kinase 2)
- CYP1A2 (cytochrome P450 family 1 subfamily A member 2)
- LETM1 (leucine zipper and EF-hand containing transmembrane protein 1)
- IKZF1 (IKAROS family zinc finger 1)
- CD3E (CD3 epsilon subunit of T-cell receptor complex)
- DRG2 (developmentally regulated GTP binding protein 2)
- GZMK (granzyme K)
- MPP3 (MAGUK p55 scaffold protein 3)
- P2RY2 (purinergic receptor P2Y2)
- PTMA (prothymosin alpha)
- TBC1D1 (TBC1 domain family member 1)
- CHCHD7 (coiled-coil-helix-coiled-coil-helix domain containing 7)
- NR4A2 (nuclear receptor subfamily 4 group A member 2)
- GJB3 (gap junction protein beta 3)
- GABRP (gamma-aminobutyric acid type A receptor subunit pi)
- GPR85 (G protein-coupled receptor 85)
- ATP6V0A1 (ATPase H+ transporting V0 subunit a1)
- SIRT5 (sirtuin 5)
- P4HA2 (prolyl 4-hydroxylase subunit alpha 2)
- ZNF862 (zinc finger protein 862)
- GOLGA1 (golgin A1)
- ZNHIT3 (zinc finger HIT-type containing 3)
- EFR3B (EFR3 homolog B)
- ATP2A3 (ATPase sarcoplasmic/endoplasmic reticulum Ca2+ transporting 3)
- CCL17 (C-C motif chemokine ligand 17)

Down-regulated or lower (94):
- HFE (homeostatic iron regulator)
- MAP2K5 (mitogen-activated protein kinase kinase 5)
- APAF1 (apoptotic peptidase activating factor 1)
- STAT5B (signal transducer and activator of transcription 5B)
- CENPC (centromere protein C)
- ICAM3 (intercellular adhesion molecule 3)
- ATXN7L1 (ataxin 7 like 1)
- APEH (acylaminoacyl-peptide hydrolase)
- PLXDC1 (plexin domain containing 1)
- ASPHD1 (aspartate beta-hydroxylase domain containing 1)
- MNAT1 (MNAT1 component of CDK activating kinase)
- SKIC2 (SKI2 subunit of superkiller complex)
- CARMIL1 (capping protein regulator and myosin 1 linker 1)
- CDK1 (cyclin dependent kinase 1)
- PTK2B (protein tyrosine kinase 2 beta)
- IFFO1 (intermediate filament family orphan 1)
- SLC3A2 (solute carrier family 3 member 2)
- ADD3 (adducin 3)
- ARL4D (ARF like GTPase 4D)
- CACNA1I (calcium voltage-gated channel subunit alpha1 I)
- AP3S2 (adaptor related protein complex 3 subunit sigma 2)
- ABCA6 (ATP binding cassette subfamily A member 6)
- SLC22A1 (solute carrier family 22 member 1)
- EIF1AY (eukaryotic translation initiation factor 1A Y-linked)
- CHI3L1 (chitinase 3 like 1)
- CUL9 (cullin 9)
- PKLR (pyruvate kinase L/R)
- EED (embryonic ectoderm development)
- EDA2R (ectodysplasin A2 receptor)
- CYLD (CYLD lysine 63 deubiquitinase)
- CCNC (cyclin C)
- CD84 (CD84 molecule)
- CASP3 (caspase 3)
- ARHGAP32 (Rho GTPase activating protein 32)
- CREBL2 (cAMP responsive element binding protein like 2)
- SMNDC1 (survival motor neuron domain containing 1)
- NRG1 (neuregulin 1)
- GNG5 (G protein subunit gamma 5)
- CACNB1 (calcium voltage-gated channel auxiliary subunit beta 1)
- FGFR2 (fibroblast growth factor receptor 2)
- BSPRY (B-box and SPRY domain containing)
- SOX11 (SRY-box transcription factor 11)
- PSME2 (proteasome activator subunit 2)
- AQR (aquarius intron-binding spliceosomal factor)
- ABCF1 (ATP binding cassette subfamily F member 1)
- GOSR1 (golgi SNAP receptor complex member 1)
- DSG2 (desmoglein 2)
- CTTN (cortactin)
- JADE2 (jade family PHD finger 2)
- IGHM (immunoglobulin heavy constant mu)
- PLXNA1 (plexin A1)
- COL9A2 (collagen type IX alpha 2 chain)
- TMCO1 (transmembrane and coiled-coil domains 1)
- ZNF586 (zinc finger protein 586)
- COPZ2 (coat protein complex I subunit zeta 2)
- ASCL1 (achaete-scute family bHLH transcription factor 1)
- ARID5B (AT-rich interaction domain 5B)
- DAXX (death domain associated protein)
- FMO5 (flavin containing dimethylaniline monoxygenase 5)
- DEGS1 (delta 4-desaturase, sphingolipid 1)
- FNBP1 (formin binding protein 1)
- NOP16 (NOP16 nucleolar protein)
- SHTN1 (shootin 1)
- PPP1CA (protein phosphatase 1 catalytic subunit alpha)
- RHOV (ras homolog family member V)
- GPR65 (G protein-coupled receptor 65)
- C6orf120 (chromosome 6 open reading frame 120)
- SSTR3 (somatostatin receptor 3)
- RFPL2 (ret finger protein like 2)
- PSMD2 (proteasome 26S subunit ubiquitin receptor, non-ATPase 2)
- SIKE1 (suppressor of IKBKE 1)
- KLHL21 (kelch like family member 21)
- SLC25A14 (solute carrier family 25 member 14)
- RPL18 (ribosomal protein L18)
- ABCA5 (ATP binding cassette subfamily A member 5)
- BRD3OS (BRD3 opposite strand)
- USP14 (ubiquitin specific peptidase 14)
- FBXL12 (F-box and leucine rich repeat protein 12)
- EML3 (EMAP like 3)
- TASOR2 (transcription activation suppressor family member 2)
- LOC644450
- JMJD6 (jumonji domain containing 6, arginine demethylase and lysine hydroxylase)
- HMG20B (high mobility group 20B)
- BNC2 (basonuclin zinc finger protein 2)
- ADAMTS8 (ADAM metallopeptidase with thrombospondin type 1 motif 8)
- PLSCR3 (phospholipid scramblase 3)
- RAB3GAP1 (RAB3 GTPase activating protein catalytic subunit 1)
- DNAI2 (dynein axonemal intermediate chain 2)
- PRDX6 (peroxiredoxin 6)
- ATP2C1 (ATPase secretory pathway Ca2+ transporting 1)
- HSPH1 (heat shock protein family H (Hsp110) member 1)
- MYL9 (myosin light chain 9)
- LHX1 (LIM homeobox 1)
- RELB (RELB proto-oncogene, NF-kB subunit)

Set: CPC004 HEPG2 6H-epirubicin hydrochloride-10.0
